Organism: Homo sapiens
Source: CM4AI KOLF21J CRISPRi Gene Perturbation Atlas, Harmonizome

Up-regulated genes (247):
DUXA, PROC, SHOX, DPY19L4, EBLN1, KRT17, KLHL35, SEMA6D, H4C15, DHRS4, CTSF, SERPINB4, GGT5, OSR2, LY6G6D, TMEM151A, HNRNPH3, ISL1, SIVA1, SPDYC, ETV7, KRTAP2-3, SLC1A2, DLK1, CALCA,
LINC02798, RTL5, ECM1, PDE1B, FGF6, AKR7L, DPRX, TMPRSS6, TMEM184A, FGFBP1, STING1, IFITM10, CFAP45, PLEKHA3, GATA3, RP1L1, ANKRD6, SPECC1, ACADSB, FCER2, TPBGL, CPSF4L, RORC, MIXL1, ACTA1,
HLX, CNTF, CMPK2, CYFIP1, PTGS1, ARHGEF33, LPO, LOC122455342, SEMA3G, TMIGD1, GDF9, TMEM217, GARS1, ZSCAN30, PTGER2, LITAF, RARA, SDF2, MARCOL, ZAR1L, UBE2QL1, C5AR2, THRSP, PLEK2, LRRC24,
DDX43, ANGPTL7, PPFIA3, TM6SF1, KCNU1, IL19, DLL4, ADAT3, DNAAF4, ARL5C, CSDC2, NECTIN4, SLC2A12, TNNI1, TMEM271, RDH8, SCRT2, LRRC14B, MUSK, CACNA1S, TRMT10C, SCGB3A2, ZSCAN4, COLEC10, ELFN2,
CSMD3, PCDHGA7, MUC5B, ABHD1, SLC36A4, PF4V1, SYTL4, FGF20, TPRG1, NPAS4, CPLANE2, DNAAF1, GLCE, FILIP1, IL31RA, CACNB2, LOC124909439, DCUN1D2, PNMA8C, SSTR5, RNF39, IL16, PHOSPHO1, MINAR2, MYEF2,
BTBD19, ABRA, NOB1, GBP4, TNFRSF19, MAGED4B, AGBL4, ABCA8, RGS4, NEUROD1, MIGA2, PTGFR, PRR15L, SLC6A2, BIK, MDH2, DNAI2, TAS2R13, NLRP10, LRRC72, TLX3, CRYBB2, ASB9, CX3CR1, ASCL1,
FADS6, TUBA4B, LECT2, GOLGA6A, DNAAF6, PCDH8, APOB, ZCCHC12, TMEM121, LEP, SAA4, CAPS, C22orf42, EHMT1, KCNA2, KLLN, GPR21, MYOT, SPAG8, SELPLG, NKX6-2, TSPAN2, TMEM139, CD47, TCN1,
ITGAX, ZNF132, C17orf113, EIF3CL, IDH1, ARHGEF38, MT2A, CEACAM21, ADNP, SLC6A17, GPR55, ZMYND10, ARL6IP4, GPC3, LDHA, CBLN3, WEE2, FAM221B, PCDHGA3, CHRNA1, GNGT2, PSCA, DNAJB13, CCL27, UNC13C,
SEMA7A, CDK19, KDM1A, PLIN4, LOC122319696, TSPO2, FAM240A, ATOH7, POLR1G, C7, SLC5A8, THBD, G6PC2, TECTA, MT1M, TENM1, PDE7B, CELF3, MINDY3, MINDY4B, TGM4, EPCIP, DMRT1, C5orf52, ADAM18,
ADGRG3, GLOD5, EIF2S3B, F7, GSTT4, UCP2, LNX2, SIGLEC1, PPP2R5A, APOH, NPAP1, PROS1, MR1, PALMD, NPIPB9, ELFN1, KRABD3, TEPSIN, TRPV3, CALCR, SELE, HTR3B

Silenced gene: ANAPC7
